Gene list: LJP005 A375 24H-TG-101348-1.11
Species: Homo sapiens
Database: Enrichr library LINCS L1000 Chem Pert
Set type: genes differentially expressed after treatment with a drug or compound
Resource: https://clue.io/

Up-regulated or higher (67):
SULT1A1 MME SYBU CDC42BPA NUPR1 GPNMB IDS ALDH2 SAT1 KLHL21 MYO6 C14orf132 RNF187 PSAT1 PCDH9 SARS1 CTSB GARS1 DAB2 SATB1 CEMIP2 STK38 PCK2 ME1 H2AC6
ASNS H2BC21 GDF15 ASAH1 RETREG1 PINK1 TGFBR3 GABARAPL1 CDIPT IGF2R CD44 DAPK1 STXBP1 TFF3 GLRX TXNRD1 MAGED2 HMOX1 H2BC5 ASS1 H1-2 RRAGC PSAP VAT1 WIPI1
IFI6 TRIB3 MKNK1 CDKN1A STAT1 ORAI3 H2BC12 MTCL1 CD55 TCFL5 CAMK2N1 SLC1A4 ATP2B1 TPP1 SQSTM1 CCNI NUDT9

Down-regulated or lower (120):
- CSRP2 (cysteine and glycine rich protein 2)
- CDC42 (cell division cycle 42)
- RAD51 (RAD51 recombinase)
- GPR87 (G protein-coupled receptor 87)
- DST (dystonin)
- SRSF3 (serine and arginine rich splicing factor 3)
- PI3 (peptidase inhibitor 3)
- MUC16 (mucin 16, cell surface associated)
- CDKN3 (cyclin dependent kinase inhibitor 3)
- SFN (stratifin)
- GPX3 (glutathione peroxidase 3)
- NEK2 (NIMA related kinase 2)
- KRT17 (keratin 17)
- S100A9 (S100 calcium binding protein A9)
- GINS2 (GINS complex subunit 2)
- SPINK5 (serine peptidase inhibitor Kazal type 5)
- KRT6A (keratin 6A)
- RRM2 (ribonucleotide reductase regulatory subunit M2)
- KRT6B (keratin 6B)
- SORBS3 (sorbin and SH3 domain containing 3)
- UBE2C (ubiquitin conjugating enzyme E2 C)
- CDK1 (cyclin dependent kinase 1)
- OIP5 (Opa interacting protein 5)
- ANXA1 (annexin A1)
- TACC3 (transforming acidic coiled-coil containing protein 3)
- CXCL1 (C-X-C motif chemokine ligand 1)
- FSTL1 (follistatin like 1)
- PCLAF (PCNA clamp associated factor)
- BRCA1 (BRCA1 DNA repair associated)
- DLGAP5 (DLG associated protein 5)
- NUSAP1 (nucleolar and spindle associated protein 1)
- KRT5 (keratin 5)
- SPAG5 (sperm associated antigen 5)
- TRIP13 (thyroid hormone receptor interactor 13)
- FSCN1 (fascin actin-bundling protein 1)
- FABP5 (fatty acid binding protein 5)
- CDC6 (cell division cycle 6)
- AURKB (aurora kinase B)
- ZWINT (ZW10 interacting kinetochore protein)
- DDX39A (DExD-box helicase 39A)
- CHEK2 (checkpoint kinase 2)
- SPARCL1 (SPARC like 1)
- MCM10 (minichromosome maintenance 10 replication initiation factor)
- TAGLN (transgelin)
- FOXM1 (forkhead box M1)
- MCM4 (minichromosome maintenance complex component 4)
- TK1 (thymidine kinase 1)
- AURKA (aurora kinase A)
- SPRR1B (small proline rich protein 1B)
- ALDH1A3 (aldehyde dehydrogenase 1 family member A3)
- COL6A2 (collagen type VI alpha 2 chain)
- SUV39H1 (SUV39H1 histone lysine methyltransferase)
- BUB1B (BUB1 mitotic checkpoint serine/threonine kinase B)
- KIF14 (kinesin family member 14)
- PBK (PDZ binding kinase)
- CDC25A (cell division cycle 25A)
- MT1E (metallothionein 1E)
- BIRC5 (baculoviral IAP repeat containing 5)
- CCNA2 (cyclin A2)
- FGFR3 (fibroblast growth factor receptor 3)
- S100A7 (S100 calcium binding protein A7)
- VRK1 (VRK serine/threonine kinase 1)
- CCNF (cyclin F)
- FEN1 (flap structure-specific endonuclease 1)
- RFC4 (replication factor C subunit 4)
- HSPB1 (heat shock protein family B (small) member 1)
- PRC1 (protein regulator of cytokinesis 1)
- BUB1 (BUB1 mitotic checkpoint serine/threonine kinase)
- GJA1 (gap junction protein alpha 1)
- ICAM3 (intercellular adhesion molecule 3)
- MCM7 (minichromosome maintenance complex component 7)
- COL4A2 (collagen type IV alpha 2 chain)
- MAD2L1 (mitotic arrest deficient 2 like 1)
- RBBP8 (RB binding protein 8, endonuclease)
- TNFAIP6 (TNF alpha induced protein 6)
- SPC25 (SPC25 component of NDC80 kinetochore complex)
- RAD51AP1 (RAD51 associated protein 1)
- LMNB1 (lamin B1)
- PTPRZ1 (protein tyrosine phosphatase receptor type Z1)
- EREG (epiregulin)
- S100A2 (S100 calcium binding protein A2)
- TTK (TTK protein kinase)
- MYBL2 (MYB proto-oncogene like 2)
- JADE2 (jade family PHD finger 2)
- YKT6 (YKT6 vesicular SNARE protein)
- ARHGDIB (Rho GDP dissociation inhibitor beta)
- MKI67 (marker of proliferation Ki-67)
- CEP55 (centrosomal protein 55)
- SNRPB (small nuclear ribonucleoprotein polypeptides B and B1)
- CDC20 (cell division cycle 20)
- ANP32E (acidic nuclear phosphoprotein 32 family member E)
- CXCL14 (C-X-C motif chemokine ligand 14)
- CNN3 (calponin 3)
- PRKD3 (protein kinase D3)
- KIF18B (kinesin family member 18B)
- HMGB2 (high mobility group box 2)
- KLHL7 (kelch like family member 7)
- KIF4A (kinesin family member 4A)
- PARP2 (poly(ADP-ribose) polymerase 2)
- CBR3 (carbonyl reductase 3)
- SRSF7 (serine and arginine rich splicing factor 7)
- MCM2 (minichromosome maintenance complex component 2)
- CD24 (CD24 molecule)
- TMPO (thymopoietin)
- ZNF586 (zinc finger protein 586)
- HLA-DQB1 (major histocompatibility complex, class II, DQ beta 1)
- DTL (denticleless E3 ubiquitin protein ligase adapter)
- KRT14 (keratin 14)
- HMGB1 (high mobility group box 1)
- FGFBP1 (fibroblast growth factor binding protein 1)
- SKP2 (S-phase kinase associated protein 2)
- MCM5 (minichromosome maintenance complex component 5)
- NCAPH (non-SMC condensin I complex subunit H)
- TP63 (tumor protein p63)
- PRSS23 (serine protease 23)
- CDH11 (cadherin 11)
- RPA3 (replication protein A3)
- BTG3 (BTG anti-proliferation factor 3)
- PLAT (plasminogen activator, tissue type)
- PAICS (phosphoribosylaminoimidazole carboxylase and phosphoribosylaminoimidazolesuccinocarboxamide synthase)
